Organism: Homo sapiens
Source: Harmonizome dataset CMAP Signatures of Differentially Expressed Genes for Small Molecules
Set type: small molecule perturbation
Association: gene-small molecule associations by differential expression of gene following small molecule perturbation
Measurement: gene expression by microarray

Increased expression (99):
- ACAA2 (acetyl-CoA acyltransferase 2)
- ADAM22 (ADAM metallopeptidase domain 22)
- AMBRA1 (autophagy and beclin 1 regulator 1)
- ARNT (aryl hydrocarbon receptor nuclear translocator)
- ATG16L1 (autophagy related 16 like 1)
- BCAM (basal cell adhesion molecule (Lutheran blood group))
- BDKRB2 (bradykinin receptor B2)
- CARF (calcium responsive transcription factor)
- CASQ2 (calsequestrin 2)
- CBFA2T2 (CBFA2/RUNX1 partner transcriptional co-repressor 2)
- CCNK (cyclin K)
- CDK20 (cyclin dependent kinase 20)
- CLMN (calmin)
- COL1A1 (collagen type I alpha 1 chain)
- CSF1 (colony stimulating factor 1)
- CTNS (cystinosin, lysosomal cystine transporter)
- DSC2 (desmocollin 2)
- EFEMP2 (EGF-like fibulin extracellular matrix protein 2)
- EFR3B (EFR3 homolog B)
- EPS8L1 (EPS8 signaling adaptor L1)
- FAM182B (family with sequence similarity 182 member B)
- FAM30A (family with sequence similarity 30 member A)
- FANCA (FA complementation group A)
- FBXO41 (F-box protein 41)
- FEZ1 (fasciculation and elongation protein zeta 1)
- FHL1 (four and a half LIM domains 1)
- FOXN3 (forkhead box N3)
- GM2A (ganglioside GM2 activator)
- GNG13 (G protein subunit gamma 13)
- GP5 (glycoprotein V platelet)
- GRIK5 (glutamate ionotropic receptor kainate type subunit 5)
- GRM8 (glutamate metabotropic receptor 8)
- HBEGF (heparin binding EGF like growth factor)
- HDAC7 (histone deacetylase 7)
- HOXA9 (homeobox A9)
- HROB (homologous recombination factor with OB-fold)
- ICOSLG (inducible T cell costimulator ligand)
- IL1RN (interleukin 1 receptor antagonist)
- INKA2 (inka box actin regulator 2)
- KIAA0319L (KIAA0319 like)
- KIF24 (kinesin family member 24)
- KLHL25 (kelch like family member 25)
- LCOR (ligand dependent nuclear receptor corepressor)
- LHX1 (LIM homeobox 1)
- LRP2 (LDL receptor related protein 2)
- MALL (mal, T cell differentiation protein like)
- MAPK8IP1 (mitogen-activated protein kinase 8 interacting protein 1)
- MARK4 (microtubule affinity regulating kinase 4)
- MCF2L (MCF.2 cell line derived transforming sequence like)
- MDM4 (MDM4 regulator of p53)
- MRPS12 (mitochondrial ribosomal protein S12)
- MRPS18C (mitochondrial ribosomal protein S18C)
- MTA2 (metastasis associated 1 family member 2)
- NCOR2 (nuclear receptor corepressor 2)
- NDUFA2 (NADH:ubiquinone oxidoreductase subunit A2)
- NEDD9 (neural precursor cell expressed, developmentally down-regulated 9)
- NFKBIB (NFKB inhibitor beta)
- PDE1C (phosphodiesterase 1C)
- PDE6B (phosphodiesterase 6B)
- PDLIM7 (PDZ and LIM domain 7)
- PEG10 (paternally expressed 10)
- PHOX2A (paired like homeobox 2A)
- PLA2G2A (phospholipase A2 group IIA)
- PLCD1 (phospholipase C delta 1)
- PMCH (pro-melanin concentrating hormone)
- POPDC3 (popeye domain cAMP effector 3)
- PPP2R3A (protein phosphatase 2 regulatory subunit B''alpha)
- PXN (paxillin)
- QTMAN (queuosine-tRNA mannosyltransferase)
- RAB3IL1 (RAB3A interacting protein like 1)
- RHBDD3 (rhomboid domain containing 3)
- RHEB (Ras homolog, mTORC1 binding)
- RHOH (ras homolog family member H)
- RIMS3 (regulating synaptic membrane exocytosis 3)
- RPS11 (ribosomal protein S11)
- RSU1 (Ras suppressor protein 1)
- SCARA3 (scavenger receptor class A member 3)
- SCUBE3 (signal peptide, CUB domain and EGF like domain containing 3)
- SH3BP2 (SH3 domain binding protein 2)
- SIRT4 (sirtuin 4)
- SIRT5 (sirtuin 5)
- SLC19A1 (solute carrier family 19 member 1)
- SLC35E2A (solute carrier family 35 member E2A (pseudogene))
- SPDEF (SAM pointed domain containing ETS transcription factor)
- SULT4A1 (sulfotransferase family 4A member 1)
- SYDE1 (synapse defective Rho GTPase activating protein 1)
- TCF25 (TCF25 ribosome quality control complex subunit)
- TFAP2A (transcription factor AP-2 alpha)
- TFAP4 (transcription factor AP-4)
- TMEM63A (transmembrane protein 63A)
- TMPRSS4 (transmembrane serine protease 4)
- TNFRSF25 (TNF receptor superfamily member 25)
- TRPC5 (transient receptor potential cation channel subfamily C member 5)
- TUBA4B (tubulin alpha 4b)
- TUBBP5 (tubulin beta pseudogene 5)
- TYRP1 (tyrosinase related protein 1)
- U2AF2 (U2 small nuclear RNA auxiliary factor 2)
- ZFP36L2 (ZFP36 like 2 zinc finger CCCH-type)
- ZMIZ2 (zinc finger MIZ-type containing 2)

Decreased expression (97):
ABHD18, ALPK1, ANKRD26, ATF3, ATP8B1, AUTS2, B3GNT4, BCL9, CAMK1, CASZ1, CGA, CIDEB, CLSPN, CPPED1, DDX54, DEAF1, DIXDC1, DRC8, DYRK3, ERCC4, ERN2, FBXL2, FBXW12, FHIP2B, FKBP5,
FLCN, FLT4, GADD45G, GCHFR, GINS4, GTF2H3, GUSBP3, H2BC11, HYI, IDI2-AS1, IL12RB1, INPPL1, IRF1, KIAA0894, LAMB3, LARP6, LIG4, LRP5, LYPLA2P1, LZTS3, MACF1, METTL2B, MMP2, MUL1, NCSTN,
NIPAL2, NOD1, NRGN, PLCG2, PLEKHM2, PMCHL1, POLR3D, PREX2, PRRG4, RAB30, RFNG, RNPEPL1, RRP9, RSPH14, SAYSD1, SCAMP5, SGCG, SLC20A2, SLC9A1, SOWAHC, STAB2, STAG3L1, STEEP1, STRA6, TBX19,
TCTN2, TICAM1, TMA16, TRMT2B, UBQLN4, UBTD1, VAX2, WDR19, WDR7, WDR76, WDR91, WLS, XAB2, XRCC2, YJU2B, ZFAND3, ZFP37, ZNF134, ZNF137P, ZNF365, ZNF652, ZNF778

Set: ergocalciferol-3304
